# SCN5A

Organism: Homo sapiens
Source: Harmonizome dataset CM4AI KOLF21J CRISPRi Gene Perturbation Atlas
Set type: gene perturbation
Association: gene-gene perturbation associations by differential expression of gene A following perturbation of gene B
Measurement: gene expression by RNA-seq

sodium channel, voltage gated, type V alpha subunit. The protein encoded by this gene is an integral membrane protein and tetrodotoxin-resistant voltage-gated sodium channel subunit. This protein is found primarily in cardiac muscle and is responsible for the initial upstroke of the action potential in an electrocardiogram. Defects in this gene are a cause of long QT syndrome type 3 (LQT3), an autosomal dominant cardiac disease. Alternative splicing results in several transcript variants encoding different isoforms. [provided by RefSeq, Jul 2008] (NCBI Entrez Gene Database, 6331)

Increased expression (213):
ARHGDIB, UNC13C, KRT28, GRXCR2, OR2AG1, AADACL3, AADACL4, NFAM1, LBP, TNFSF18, CELF3, LRRTM2, SERPINA10, SLC22A14, SLC22A16, OVGP1, ZACN, CD96, SPOCK2, EQTN, SLC5A9, FAM180B, TRIM77, OR2W3, C11orf87,
DPPA3, C8orf74, BMP3, BMP5, HLA-DPA1, THSD1, KLLN, AIPL1, CYP7A1, DLX4, CELA1, KCNE4, NDUFA2, NRROS, CXCL6, TRPV6, PTGER2, C1orf146, ZSCAN25, GMFG, TNS4, CHRNA10, LY6S, RGMB, FCMR,
TSPAN8, ARL14EPL, GATA1, TRPA1, CCDC42, FRK, XRN1, SPRR2F, DUSP9, TRPC7, ERLN, MYMK, CFAP157, TMEM271, CCN3, VSIR, SEPTIN14, FKBP2, RIPK4, ATP2B3, CDS1, CCR3, TNFRSF18, ZBTB16, CLDN5,
CCDC17, GGT5, NKX2-5, RAB44, COX7A1, HDC, TSGA10IP, DAO, CLIP4, TMEM179, RASAL3, KLRF1, MYH13, SYVN1, TLR8, NHLRC4, NHLRC1, GOLGA6L4, IL36G, CARNS1, NGB, HLA-DOB, DUSP26, UTS2R, PCDHGB1,
ABCG8, HAMP, ERICH4, GBA3, CPO, SMARCE1, PAGE2B, ABCA10, INPP1, C9orf50, ALOX15B, FZD1, B4GALNT1, ITGB7, RGSL1, C6orf163, CPSF4L, C16orf78, IL36R, ENTPD2, TTC9B, C22orf42, HCK, SERPINA5, MAPK8,
PPP1R14C, NPFFR1, HPX, KLK4, DUOX2, MAP3K13, COL6A5, PRM1, INHA, P2RX1, CALHM3, MS4A7, NT5C1B, NWD1, PSD2, RDH16, KCNH1, ISLR2, ICAM4, MROH2A, ERVV-2, GALNT9, LANCL2, DRC7, NFE2,
EBI3, HIGD1B, RIIAD1, ANXA2R, EVI2A, ZPBP, GALP, IL18R1, STOML3, HIGD2B, OR14A16, APOL6, TMEM86A, CD8B, DND1, RNF222, HMGB4, MYLK2, SNTN, ANKRD7, IL32, ANGPTL6, PPP1R3G, SLX1A, TEX36,
SOSTDC1, ORM2, GPBAR1, GPR137C, AHCTF1, RUVBL1, S100G, RTL5, GPR20, GSTM2, SCT, ARHGEF40, CCDC121, ALYREF, AFF2, GTF2IRD2, MUC1, ME1, MATCAP1, RIMS1, LGALS3, TAF10, VAMP3, EIF1AX, PTCD3,
SREBF1, LEPR, KPNA4, NES, TIMCC, ACSM3, NAA20, GALNT14, DAD1, TRIM46, LRRC14, OGFOD2, DEPDC4

Decreased expression (99):
TAFA3, MICALL2, SLC22A13, MRM1, MYCT1, TMEM214, NPIPA2, RNF7, SAXO5, PANO1, XPO6, IRX3, ZNF404, KCNK17, MLKL, PSORS1C2, ADCK5, VWA5B1, PHETA1, MARF1, BPNT2, MYPN, AP1G2, WDR93, CFAP52,
PXDC1, PRR4, HCN2, FCGR2A, FAM43A, CACNA1G, KLHL34, NOTO, AOC3, NUTM2G, CLIC5, MRLN, ODC1, GPR146, IGIP, CCNI2, SLC14A1, KLHDC8A, DAB1, SV2C, SH3BGRL, SORBS1, VPS51, PTGDR, UPK1A,
KMO, OR52N2, LRRC26, GFI1B, CELA2B, COL11A2, NICN1, RAPGEF5, RBMS3, SDHA, HAAO, ARHGEF35, CBFA2T2, EMP2, SLC1A2, SERPINF2, PLAGL2, CFAP43, FES, ACADS, SH3GLB2, UBE2L6, ADAMTS13, PRDM5, FAABTP,
BRMS1L, ARF6, ZFAND2B, SH3GL1, TRAPPC14, TMEM269, TSPAN4, SLC30A7, NRXN2, CTSK, DDOST, EPHB6, RPLP2, PDCD11, RAMP2, CSNK2B, PDPN, FAM222A, CCDC110, ATP6V1G2, TCP11L2, TMSB15A, ANKH, SETBP1
